# LJP009 A549 24H-PD-0325901-0.04

Organism: Homo sapiens
Source: Enrichr library LINCS L1000 Chem Pert
Set type: genes differentially expressed after treatment with a drug or compound
Resource: https://clue.io/

Up-regulated or higher (34):
ABHD4 AHNAK ANXA4 ATP2B4 BTG1 CAST CLU DNAJB2 DSTN DUSP1 FLRT3 FOS FOSB FOSL2 GADD45B HMOX1 HPGD IGFBP7 KRT14 KRT5 LAMA3 MAF NDRG1 NPEPL1 OBSL1
OPTN PERP SELENOP SERPINE1 TAGLN2 TSKU TXNIP VAMP8 YPEL5

Down-regulated or lower (25):
- CXCL1 (C-X-C motif chemokine ligand 1)
- SOX9 (SRY-box transcription factor 9)
- PDE4B (phosphodiesterase 4B)
- RRM2 (ribonucleotide reductase regulatory subunit M2)
- GEM (GTP binding protein overexpressed in skeletal muscle)
- RAP1GAP (RAP1 GTPase activating protein)
- ST3GAL5 (ST3 beta-galactoside alpha-2,3-sialyltransferase 5)
- ETV1 (ETS variant transcription factor 1)
- GNG11 (G protein subunit gamma 11)
- DUSP4 (dual specificity phosphatase 4)
- ORC6 (origin recognition complex subunit 6)
- CXCL8 (C-X-C motif chemokine ligand 8)
- CDC25A (cell division cycle 25A)
- RRS1 (regulator of ribosome synthesis 1)
- CHI3L1 (chitinase 3 like 1)
- CCL2 (C-C motif chemokine ligand 2)
- IER3 (immediate early response 3)
- SLC35F2 (solute carrier family 35 member F2)
- ETV5 (ETS variant transcription factor 5)
- FOSL1 (FOS like 1, AP-1 transcription factor subunit)
- RGS2 (regulator of G protein signaling 2)
- PHLDA1 (pleckstrin homology like domain family A member 1)
- PKIA (cAMP-dependent protein kinase inhibitor alpha)
- RPIA (ribose 5-phosphate isomerase A)
- IGFBP5 (insulin like growth factor binding protein 5)
